Set: VAMP7
Organism: Homo sapiens
Source: Harmonizome dataset CM4AI KOLF21J CRISPRi Gene Perturbation Atlas
Set type: gene perturbation
Association: gene-gene perturbation associations by differential expression of gene A following perturbation of gene B
Measurement: gene expression by RNA-seq
vesicle-associated membrane protein 7. This gene encodes a transmembrane protein that is a member of the soluble N-ethylmaleimide-sensitive factor attachment protein receptor (SNARE) family. The encoded protein localizes to late endosomes and lysosomes and is involved in the fusion of transport vesicles to their target membranes. Alternate splicing results in multiple transcript variants.[provided by RefSeq, Jun 2010] (NCBI Entrez Gene Database, 6845)

Increased expression (255):
C17orf100, TMPRSS11E, JOSD2, ERICH6, ILDR2, WDR87, IL11, BTNL2, RAB9B, GDF6, CHAD, ANKRD61, MUC6, KLF1, UBE2QL1, PRDM7, ELFN2, NPIPA7, IZUMO1, H4C12, CD177, LRRC66, TNFRSF18, S1PR5, INSL6,
C19orf85, CASS4, BIN2, PYDC1, KCNJ2, LOC390937, FABP9, FPR1, HPCAL4, MS4A4E, ANGPT4, KLHL34, CHADL, TCP11, PIGR, ALOX15, NXPH4, SPINT3, SP7, OTUD6A, CXCL2, C2orf80, KCNIP3, KHDC3L, KCNE4,
SHD, B3GNT8, ACOT12, TUBB8, ZNF713, BTK, PKP1, GLYAT, PCDHGB3, NOD2, TBX15, SIRPB2, AIFM3, DDR1, PAX7, ABCF1, RSPH1, FAM240A, TMOD4, RAG2, ST6GALNAC2, GPX6, ALX3, PHF13, TCERG1L,
ELOVL3, CSGALNACT1, IFIT1B, NFIX, EIF2S3B, PHF24, RPS21-DT, LINC02798, LOC124903372, IHO1, ELOA2, RNF227, CPLANE2, RTL9, MATCAP2, PMIS2, IGSF22, TREX2, PGLYRP1, NR0B1, S100G, C1QTNF9, PGC, INAFM2, IL5,
LGALS7B, LTBP2, ARL5C, RBM44, OPN5, FGFBP1, BDKRB2, FCMR, RASD2, TSPAN8, ABCA9, LAMTOR5, DYNAP, MYO18B, ROPN1, GPR83, DDX60L, FGF18, SEMG1, KCNK2, TSNAXIP1, CLIC5, EDN2, KLHL1, AQP3,
CRYBB2, GCOM1, CYP1A1, EMX2, MYF5, RPA4, PIK3C2G, LIMS1, MAPK11, NTSR1, FNIP2, SCGB1A1, MFSD6L, GBA3, HS3ST6, MBOAT4, MBOAT7, GOLGA6D, SLC52A1, HKDC1, SEL1L2, MYH7B, SIDT1, ALG2, TYR,
TSPAN19, CASQ2, RSRC2, HPGDS, FKBP1C, TEX29, LYPD5, UBXN10, SLC11A1, DCAF12L2, CSRNP1, P2RY13, RUMY3, IL1A, FBXO40, ZC3H11D, PTPN22, TPPP3, PENK, GOLGA8O, NLRP5, SGCG, ADRA1B, FGF8, BPIFC,
RNASE9, GREM2, CYSRT1, PODN, PPP1R3A, PF4V1, ISLR2, FAM81B, CYGB, GPRC5A, RBP4, TMEM88, GALNT9, TLDC2, GAD2, CYP2C19, MFN1, SLCO1C1, PSMA8, TMEM86A, OR14A16, EIF3CL, OVCH2, AIPL1, CHRNB4,
ABCA4, CD80, SLC35G2, DHRS2, EPB41L1, H3C4, MMP28, UBE2G1, RASA4B, ZPBP, PPP3R1, RAP2A, PARVG, PSMB6, DYNLT2, TMEM114, B3GNT7, MFHAS1, SSR2, SSR3, ATOSB, RANBP2, PUS7, NEB, PLP1,
NBPF11, UHRF1, BRI3BP, NDOR1, STX3, CMTR1, HSPA8, TTBK2, AIMP1, PLEKHF1, XKR8, ACTR3, THOC3, GAA, PRR11, NUDCD3, AIG1, MT1G, EEF1AKMT4, EIPR1, ASS1, GRB2, ADA, RABEPK, POLR3H,
MITF, SACK1F, EMP3, PCYT1B, CNPY4

Decreased expression (151):
RBKS FBXL16 KCTD4 ING3 FOXO4 SLC9A5 MATK PTPN7 DISP2 PLB1 FAS KCNJ10 PAFAH1B1 LRRFIP1 MAPK15 CELA2B PTPRN2 DTWD1 TRAF3IP3 ULBP3 WRN GABRB2 ZNF502 C5orf58 FTO
BGLAP PML ACTA1 CTNNB1 COL6A3 CA3 PRLR MCC CRIP3 CD79B ITGB1BP2 CEBPD IZUMO2 PDCL2 TESMIN NEURL1 CFAP47 MSR1 SLC2A2 MXRA5 SRSF11 AGAP3 BOK LSMEM2 ARC
MYLK4 CFAP161 ABHD12B ETFBKMT PLAAT4 CDK20 UNC5D MTRF1 SLC47A2 PLEKHN1 TMEM190 ARL9 PPP3CC CRIPTO3 ZC3H13 VPS8 KLK1 MADCAM1 ATP8A2 SYNC DGKG DMPK CCNE2 VWDE GALNT8
CTU1 SEMA4C MAGEA4 MPPE1 GPCPD1 NLGN2 MLH3 TTC23L ZNF182 RCL1 TZMP1 MON2 SEMA6B TRIP11 PHTF2 RABGEF1 LAMP1 PSMB9 SCN4A CARMIL2 ARSD LRRFIP2 SMG1 LPL PGPEP1
TGFBI ZDHHC8 YAF2 HMGA2 RACGAP1 VRK3 TAF3 C1QTNF4 ARMC5 PNMA3 DCAF7 BST1 FOXO6 AGBL2 ADAMTS5 SLC6A6 PSD ZNF419 ZSCAN12 SLC35F5 ROCK1 INF2 GP6 FAM114A1 SLC44A2
VAMP7 ARK2C ZCCHC9 DNAH9 CLPB E2F1 CLN8 XKR7 CCDC3 GHITM FRMD4A TRIM69 ZMPSTE24 BANK1 IGSF11 DRC4 TAF4 PILRA SPATA17 VSTM4 GNMT PCSK1 MED13 AHNAK DDIT3
AQP5
